# HOXA1

Organism: Homo sapiens
Source: Harmonizome dataset CM4AI KOLF21J CRISPRi Gene Perturbation Atlas
Set type: gene perturbation
Association: gene-gene perturbation associations by differential expression of gene A following perturbation of gene B
Measurement: gene expression by RNA-seq

homeobox A1. In vertebrates, the genes encoding the class of transcription factors called homeobox genes are found in clusters named A, B, C, and D on four separate chromosomes. Expression of these proteins is spatially and temporally regulated during embryonic development. This gene is part of the A cluster on chromosome 7 and encodes a DNA-binding transcription factor which may regulate gene expression, morphogenesis, and differentiation. The encoded protein may be involved in the placement of hindbrain segments in the proper location along the anterior-posterior axis during development. Two transcript variants encoding two different isoforms have been found for this gene, with only one of the isoforms containing the homeodomain region. [provided by RefSeq, Jul 2008] (NCBI Entrez Gene Database, 3198)

Increased expression (239):
ZACN, UNC13C, CASP5, TBX15, CCL5, MBD3L3, SSTR5, UBE2U, ADAMTSL5, C3orf22, PGBDF, ZNF467, CELA3A, SPOCK2, HTR6, USP26, SCGN, SCG2, ADGRE1, SERPINA10, BTC, DCAF4L1, OR2AJ1, KCNIP3, OR51L1,
PRR29, HES2, IL18R1, STEAP4, NR4A3, TECTB, SGCG, TWIST1, AMIGO3, TNFSF4, CRYAA, LDHC, C8orf74, COL15A1, GNRH2, CRYGA, SCEL, MYO1G, CPLX4, SP6, SP5, PITX3, FAM90A11, SQOR, GNGT2,
ELFN1, GIPC3, GPX5, LTB4R2, ALX3, PNLIPRP3, FRG2C, H3-5, ALPG, SEPTIN4, CIMIP2C, TBC1D3I, LOC124906010, C20orf204, SMIM31, SEPTIN12, DIPK2B, NSG2, PLAAT4, FAM220A, SMLR1, OR6F1, OR2A12, NPNT, ZIC4,
PCDHB11, PRB4, ELAVL4, SPDYE6, SRL, SBK3, OVOL3, AWAT1, SLC45A2, PROZ, SPATA22, GATA2, NDP, S100G, EXOC3L4, OR2L8, CREB3L3, GLP2R, INHBB, TTC16, ANKRD63, HCRT, CERKL, SLC13A2, NT5C1B,
LRRC25, PCDHA11, SHOX2, GAGE10, MYLK2, NGB, OR52L1, SMIM22, ALOX5AP, KCNA7, XRCC5, ACKR2, NANOGNB, RTBDN, UTS2R, HRCT1, CHIT1, IL40, MUCL1, ITGB3, AMN, C16orf78, CALHM1, GDPD3, ADAM7,
B4GALNT1, LYZ, KLHDC1, TBC1D10C, SDS, FAM163A, CARD9, CLCNKA, SLC51B, GRAPL, CSHL1, LRRC38, TMEM156, HTR4, TTC22, GOLGA8K, TAS2R40, DENR, OPN1LW, SPINK4, GALNT5, GOLGA8H, KIF19, PASD1, EIF4E1B,
TTC36, AMER3, ACTR3C, FITM1, NUTM2D, FAM151A, HHIPL1, ABCA13, ROM1, WNT10B, ADCY4, TMEM41A, NGEF, MMAA, SYK, TNN, LOC124904942, TMEM231, CARS1, ITLN2, ZNF281, ZNF182, SKAP2, CDK1, ALG13,
ADAM32, TM2D3, ZNF169, SPCS3, PRPF38B, TAX1BP1, BCR, DLG3, AHNAK2, CRH, RNF112, CHMP4A, EOLA1, HAX1, BYSL, SLC25A17, CHD3, VMA22, LINS1, CMTR2, PIP4P1, TRIM33, FANCA, CLN5, ZNF48,
SAFB2, IRX3, FAM13A, CNIH2, CFAP299, GRAMD2A, CLEC4A, HIGD1C, ITGB1BP2, CYS1, RTCA, SUCLG1, STX16, FOXK1, PIGC, YTHDF2, IMP3, PNN, GRIK3, CTNNAL1, WFDC8, ARHGAP18, PACSIN2, CCNY, CRIP1,
SCARF1, MEX3A, ZYX, GTF3A, RHBDL1, SRGAP3, MPP7, LSM5, KRR1, ATP10B, STXBP5, ZNF620, BFAR, NR2E3

Decreased expression (118):
- FCGBP (Fc gamma binding protein)
- NEURL2 (neuralized E3 ubiquitin protein ligase 2)
- LOC107985101 (uncharacterized LOC107985101)
- ZNF600 (zinc finger protein 600)
- IRF9 (interferon regulatory factor 9)
- SLC5A2 (solute carrier family 5 member 2)
- ACVR1C (activin A receptor type 1C)
- FAM43B (family with sequence similarity 43 member B)
- TCEA3 (transcription elongation factor A3)
- ATP1A4 (ATPase Na+/K+ transporting subunit alpha 4)
- CMKLR1 (chemerin chemokine-like receptor 1)
- ZMYND12 (zinc finger MYND-type containing 12)
- ABHD15 (abhydrolase domain containing 15)
- CLDN23 (claudin 23)
- ZNF99 (zinc finger protein 99)
- CKM (creatine kinase, M-type)
- CALCA (calcitonin related polypeptide alpha)
- TRIM17 (tripartite motif containing 17)
- RDH16 (retinol dehydrogenase 16)
- TRAM1L1 (translocation associated membrane protein 1 like 1)
- MAP1LC3C (microtubule associated protein 1 light chain 3 gamma)
- SOX21 (SRY-box transcription factor 21)
- CACNA2D4 (calcium voltage-gated channel auxiliary subunit alpha2delta 4)
- CPLANE2 (ciliogenesis and planar polarity effector complex subunit 2)
- ATG4A (autophagy related 4A cysteine peptidase)
- OR4D1 (olfactory receptor family 4 subfamily D member 1)
- LRRN4 (leucine rich repeat neuronal 4)
- PVALEF (parvalbumin like EF-hand containing)
- TSPAN16 (tetraspanin 16)
- SLC2A2 (solute carrier family 2 member 2)
- CIMIP3 (ciliary microtubule inner protein 3)
- IRF2-DT (IRF2 divergent transcript)
- ACSL5 (acyl-CoA synthetase long chain family member 5)
- TSNAXIP1 (translin associated factor X interacting protein 1)
- TTC28 (tetratricopeptide repeat domain 28)
- INSIG1 (insulin induced gene 1)
- LRRN3 (leucine rich repeat neuronal 3)
- MINDY2 (MINDY lysine 48 deubiquitinase 2)
- DYDC2 (DPY30 domain containing 2)
- RETREG2 (reticulophagy regulator family member 2)
- PELI3 (pellino E3 ubiquitin protein ligase family member 3)
- B3GALT4 (beta-1,3-galactosyltransferase 4)
- ZNF723 (zinc finger protein 723)
- P2RY11 (purinergic receptor P2Y11)
- TRPM1 (transient receptor potential cation channel subfamily M member 1)
- RAPSN (receptor associated protein of the synapse)
- SHISA2 (shisa family member 2)
- SOCS7 (suppressor of cytokine signaling 7)
- TFEB (transcription factor EB)
- ARHGEF12 (Rho guanine nucleotide exchange factor 12)
- DAG1 (dystroglycan 1)
- TRIP12 (thyroid hormone receptor interactor 12)
- JMJD4 (jumonji domain containing 4)
- GINM1 (glycosylated integral membrane protein 1)
- ZNF383 (zinc finger protein 383)
- ASXL1 (ASXL transcriptional regulator 1)
- SPATA6 (spermatogenesis associated 6)
- IRAK2 (interleukin 1 receptor associated kinase 2)
- NDUFS5 (NADH:ubiquinone oxidoreductase subunit S5)
- MLF2 (myeloid leukemia factor 2)
- NBPF14 (NBPF member 14)
- PRDX3 (peroxiredoxin 3)
- PHIP (PHIP subunit of CUL4-Ring ligase complex)
- HTRA1 (HtrA serine peptidase 1)
- MAF (MAF bZIP transcription factor)
- TBC1D5 (TBC1 domain family member 5)
- RIMS3 (regulating synaptic membrane exocytosis 3)
- FTO (FTO alpha-ketoglutarate dependent dioxygenase)
- ZNF331 (zinc finger protein 331)
- ARL13B (ARF like GTPase 13B)
- CARMIL3 (capping protein regulator and myosin 1 linker 3)
- ARL11 (ARF like GTPase 11)
- SLC27A5 (solute carrier family 27 member 5)
- PPP1R3D (protein phosphatase 1 regulatory subunit 3D)
- ZNF773 (zinc finger protein 773)
- TMEM221 (transmembrane protein 221)
- MMP21 (matrix metallopeptidase 21)
- FRMPD4 (FERM and PDZ domain containing 4)
- BTG1 (BTG anti-proliferation factor 1)
- STK10 (serine/threonine kinase 10)
- PRMT2 (protein arginine methyltransferase 2)
- KIAA1549L (KIAA1549 like)
- MYCBPAP (MYCBP associated protein)
- JMY (junction mediating and regulatory protein, p53 cofactor)
- SACK1H (scaffolding CK1 anchoring protein H)
- MT1G (metallothionein 1G)
- VDAC3 (voltage dependent anion channel 3)
- CAB39L (calcium binding protein 39 like)
- PPIP5K2 (diphosphoinositol pentakisphosphate kinase 2)
- UQCR11 (ubiquinol-cytochrome c reductase, complex III subunit XI)
- MAP1B (microtubule associated protein 1B)
- GORAB (golgin, RAB6 interacting)
- RIPOR1 (RHO family interacting cell polarization regulator 1)
- ACP3 (acid phosphatase 3)
- KCNA3 (potassium voltage-gated channel subfamily A member 3)
- PWWP3B (PWWP domain containing 3B)
- AFF2 (ALF transcription elongation factor 2)
- NPIPA6 (nuclear pore complex interacting protein family, member A6)
- NPC1 (NPC intracellular cholesterol transporter 1)
- CATSPER4 (cation channel sperm associated 4)
- ENPP3 (ectonucleotide pyrophosphatase/phosphodiesterase 3)
- SPTLC3 (serine palmitoyltransferase long chain base subunit 3)
- HHAT (hedgehog acyltransferase)
- ACKR4 (atypical chemokine receptor 4)
- LDHAL6A (lactate dehydrogenase A like 6A)
- PLEKHO1 (pleckstrin homology domain containing O1)
- MEF2B (myocyte enhancer factor 2B)
- TSPYL5 (TSPY like 5)
- ARHGEF4 (Rho guanine nucleotide exchange factor 4)
- PDK3 (pyruvate dehydrogenase kinase 3)
- SCN8A (sodium voltage-gated channel alpha subunit 8)
- OXA1L (OXA1L mitochondrial inner membrane insertase)
- ZNF677 (zinc finger protein 677)
- OXTR (oxytocin receptor)
- ZNF823 (zinc finger protein 823)
- GSTZ1 (glutathione S-transferase zeta 1)
- ANKRD36 (ankyrin repeat domain 36)
- RFT1 (RFT1 glycolipid translocator homolog)
